Gene list: LJP006 MCF10A 24H-gefitinib-0.12
Species: Homo sapiens
Database: Enrichr library LINCS L1000 Chem Pert
Set type: genes differentially expressed after treatment with a drug or compound
Resource: https://clue.io/

Up-regulated or higher (106):
- ADH1B (alcohol dehydrogenase 1B (class I), beta polypeptide)
- ADIRF (adipogenesis regulatory factor)
- AKR1C1 (aldo-keto reductase family 1 member C1)
- ALDH1A1 (aldehyde dehydrogenase 1 family member A1)
- ANXA4 (annexin A4)
- APOD (apolipoprotein D)
- AQP3 (aquaporin 3 (Gill blood group))
- ASS1 (argininosuccinate synthase 1)
- BLNK (B cell linker)
- BTG2 (BTG anti-proliferation factor 2)
- C1orf116 (chromosome 1 open reading frame 116)
- C1QB (complement C1q B chain)
- CAPN1 (calpain 1)
- CD14 (CD14 molecule)
- CD24 (CD24 molecule)
- CD36 (CD36 molecule (CD36 blood group))
- CDH1 (cadherin 1)
- CLDN3 (claudin 3)
- CLDN7 (claudin 7)
- CRABP2 (cellular retinoic acid binding protein 2)
- CSTA (cystatin A)
- CTSD (cathepsin D)
- CYFIP2 (cytoplasmic FMR1 interacting protein 2)
- CYP4B1 (cytochrome P450 family 4 subfamily B member 1)
- DCN (decorin)
- DEFB1 (defensin beta 1)
- DENND2D (DENN domain containing 2D)
- DES (desmin)
- ELF3 (E74 like ETS transcription factor 3)
- EMP2 (epithelial membrane protein 2)
- FABP6 (fatty acid binding protein 6)
- FAM13A (family with sequence similarity 13 member A)
- FDPS (farnesyl diphosphate synthase)
- FILIP1L (filamin A interacting protein 1 like)
- FOLR1 (folate receptor alpha)
- GDF15 (growth differentiation factor 15)
- GLS (glutaminase)
- GM2A (ganglioside GM2 activator)
- GPNMB (glycoprotein nmb)
- GPRC5A (G protein-coupled receptor class C group 5 member A)
- GPX3 (glutathione peroxidase 3)
- GRN (granulin precursor)
- HBB (hemoglobin subunit beta)
- HSPB1 (heat shock protein family B (small) member 1)
- ID3 (inhibitor of DNA binding 3)
- IFI30 (IFI30 lysosomal thiol reductase)
- IGFBP2 (insulin like growth factor binding protein 2)
- IL18 (interleukin 18)
- IL1B (interleukin 1 beta)
- ISG15 (ISG15 ubiquitin like modifier)
- ITGB4 (integrin subunit beta 4)
- KCTD12 (potassium channel tetramerization domain containing 12)
- KLK10 (kallikrein related peptidase 10)
- KRT23 (keratin 23)
- LPL (lipoprotein lipase)
- MAL (mal, T cell differentiation protein (MAL blood group))
- MAOA (monoamine oxidase A)
- MMP7 (matrix metallopeptidase 7)
- MPZL2 (myelin protein zero like 2)
- MSMO1 (methylsterol monooxygenase 1)
- MTSS1 (MTSS I-BAR domain containing 1)
- MUC1 (mucin 1, cell surface associated)
- MYL9 (myosin light chain 9)
- NCF2 (neutrophil cytosolic factor 2)
- NEBL (nebulette)
- NGRN (neugrin, neurite outgrowth associated)
- NR2F2 (nuclear receptor subfamily 2 group F member 2)
- NUPR1 (nuclear protein 1, transcriptional regulator)
- PAPSS2 (3'-phosphoadenosine 5'-phosphosulfate synthase 2)
- PBXIP1 (PBX homeobox interacting protein 1)
- PDCD4 (programmed cell death 4)
- PERP (p53 apoptosis effector related to PMP22)
- PLN (phospholamban)
- PPL (periplakin)
- PRDX2 (peroxiredoxin 2)
- PRR15L (proline rich 15 like)
- PRSS8 (serine protease 8)
- RAB11FIP1 (RAB11 family interacting protein 1)
- RARRES1 (retinoic acid receptor responder 1)
- RFX5 (regulatory factor X5)
- RGS2 (regulator of G protein signaling 2)
- S100A4 (S100 calcium binding protein A4)
- S100A8 (S100 calcium binding protein A8)
- SCD (stearoyl-CoA desaturase)
- SERPINF1 (serpin family F member 1)
- SLC16A7 (solute carrier family 16 member 7)
- SLC7A7 (solute carrier family 7 member 7)
- SLPI (secretory leukocyte peptidase inhibitor)
- SPINK1 (serine peptidase inhibitor Kazal type 1)
- SPINT1 (serine peptidase inhibitor, Kunitz type 1)
- ST14 (ST14 transmembrane serine protease matriptase)
- TACC2 (transforming acidic coiled-coil containing protein 2)
- TACSTD2 (tumor associated calcium signal transducer 2)
- TCEAL4 (transcription elongation factor A like 4)
- TM7SF2 (transmembrane 7 superfamily member 2)
- TNNC1 (troponin C1, slow skeletal and cardiac type)
- TPM1 (tropomyosin 1)
- TRIM29 (tripartite motif containing 29)
- TSC22D3 (TSC22 domain family member 3)
- TSPAN12 (tetraspanin 12)
- TXNIP (thioredoxin interacting protein)
- UCP2 (uncoupling protein 2)
- UPK3B (uroplakin 3B)
- VPS51 (VPS51 subunit of GARP complex)
- WFDC2 (WAP four-disulfide core domain 2)
- XIST (X inactive specific transcript)

Down-regulated or lower (35):
SERPINE2 DDX3Y ANO1 GNG11 HMGA2 FHOD1 MMP9 S100B CXCL3 AUTS2 TYMS PTX3 JMJD6 MLPH TNC BLMH DUSP6 UAP1 HBEGF CHPT1 TSPAN4 CXCL14 KDM5D SCGB2A2 CDC20
DCT RPS4Y1 LMO4 PLCB4 EIF1AY STX1A ATF5 VIM FOSL1 ECI2
